Set: CRCGN016_MCF10A.TP53.M_24H:B08
Species: Homo sapiens
Database: Harmonizome dataset Carcinogenome Chemical Perturbation Carcinogenicity Signatures
Description: 3,3',4,4'-tetrachloro-1,1'-biphenyl 31.81 um perturbation at 24 h in MCF10A.TP53.M (Carcinogenome)
Set type: small molecule perturbation
Association: gene-small molecule perturbation associations by differential expression of gene following small molecule perturbation
Measurement: gene expression by L1000 assay

Increased expression (9):
SPAG4 KLHL21 KCTD5 INPP4B KIF5C TLCD3A DENND2D FAIM GSTZ1

Decreased expression (8):
YME1L1, ZDHHC6, SGK1, FASTKD5, TCEA2, PSMD10, RALGDS, MXI1
